ACSL4
Homo sapiens, Harmonizome dataset CM4AI KOLF21J CRISPRi Gene Perturbation Atlas

acyl-CoA synthetase long-chain family member 4. The protein encoded by this gene is an isozyme of the long-chain fatty-acid-coenzyme A ligase family. Although differing in substrate specificity, subcellular localization, and tissue distribution, all isozymes of this family convert free long-chain fatty acids into fatty acyl-CoA esters, and thereby play a key role in lipid biosynthesis and fatty acid degradation. This isozyme preferentially utilizes arachidonate as substrate. The absence of this enzyme may contribute to the mental retardation or Alport syndrome. Alternative splicing of this gene generates 2 transcript variants. [provided by RefSeq, Jul 2008] (NCBI Entrez Gene Database, 2182)

Set type: gene perturbation
Association: gene-gene perturbation associations by differential expression of gene A following perturbation of gene B
Measurement: gene expression by RNA-seq

Increased expression (241):
LURAP1L, HES4, HES3, SERPINE1, MYBPC3, PEAR1, VSTM2B, GJB4, KCNJ1, ASB14, GRIA2, GPR151, TMEM151A, PCDHB1, HTR6, SLC5A8, ADAMTS9, SLC26A4, SLC26A1, ADGRE3, GNLY, IL22RA1, AKR1C2, CELA3B, CA1,
ANKRD34A, ETV2, OR2B11, CHRNB2, MPP4, PRR29, ABCA4, SLC10A6, SGCG, PODN, GPR78, HLA-DPA1, WNT8B, TMEM121, C11orf87, CXCL2, POSTN, GADL1, PCDH8, CACNG1, C1orf141, SLC28A2, PKD2L1, IFI6, RBP4,
EXOC1L, AVPR1A, ALX3, GOLGA6L10, ABCC12, IGSF22, LYPLAL1, DOK2, TSPAN1, VSIG8, ZNF705D, UNC93A, ZAR1, C3AR1, NHERF4, CIMAP1D, H3C3, ARMH2, MPIG6B, TAFA3, AJM1, GUCY1A1, STYXL2, IRAG2, CSAG2,
CSF2, TNFRSF14, PCDHB12, REG4, OAS1, FAM170A, AKAP3, PDILT, PLVAP, ENPP6, ABCC9, CCR6, OR56B2, OR2AT4, ACE2, GDF7, LRRC73, SHC4, PLEK2, SPDYC, KCNT1, TLR9, ZNF575, SCRT2, LY86,
WFDC13, FBXO47, HTR1B, NT5DC4, LRRC19, MRLN, ARL13A, BTNL2, BTNL3, S100Z, ABCG8, TP63, CD27, LHX8, P2RX7, HTR2A, ZP2, SOSTDC1, CCL25, AKR1B15, CTAGE9, MXRA5, MUCL1, RASGRP3, TAT,
TEKT5, SPATA9, FSHR, TEX19, SLC31A2, CPA2, SAMD9, ADAM7, SLC52A1, F2RL2, CHIT1, HK3, FAM177B, PKDREJ, SAMD5, FOSB, DMRTB1, CHAT, ACSS1, TRPM1, TUBAL3, DRC1, THEM5, MUC6, ANXA1,
GOLGA8R, POU5F2, OR52N2, POU3F2, AOC1, IRX5, IRX1, CLCA4, TM4SF19, CYP2J2, PPEF2, SLC7A4, SP100, MYLK2, CCNI2, TMPPE, KMO, RUFY4, TCAP, OPTC, CHRM4, MMP3, ADCY4, DEFB134, C6orf47,
ZNF737, MED12L, CARS1, INO80D, FBXL12, RBM19, TAFA1, PDE11A, SIK1, RTCA, SHISAL1, CALHM5, ANKRD30BL, DNAH14, ZC3H15, TMEM192, ZNF250, KIF18B, GSK3A, PLPP3, NUBP2, SLC25A6, CELA2B, RDH16, MYO18A,
MAFA, SEH1L, MEST, VOPP1, FURIN, PRODH, CATSPER4, EXD1, ATP5MK, FLACC1, PUM3, PLK1, MDK, CDC42EP4, LRRC42, AHSP, DNM3, SH3BP5L, MBNL1, TUBA1A, CEP131, MYADM, PHF3, TSC22D4, KDM1A,
GET4, TMEM63A, C9orf78, MROH1, UTF1, PPIB, YARS1, EPS15L1, TMEM187, ARHGEF9, KBTBD4, PLAAT3, DTWD1, FAR1, TRPM3, NDUFA3

Decreased expression (117):
AHNAK2, TNFAIP2, SLC13A5, PWWP3B, CA4, RAB3A, SLC25A20, ARMCX6, FUT4, CTF1, ACSL4, INIP, CA3, EDN3, CPNE5, TBC1D9, HYPK, KCNH3, TLR2, NFE2, SLITRK3, SLC10A4, BOLL, PRR22, BMX,
AQP4, DPF3, USP50, CD19, SYNPO2L, SH2D6, H3-7, HLF, GPR146, ARHGDIG, KLHDC8A, PENK, FCRL5, NRROS, ZNF750, RASL11A, CFAP47, HPGD, CD53, GCNT7, FUT8, MPP7, RAB24, LAMB2, SNX13,
ANP32E, SNRPG, MTSS2, RABEP1, LIN9, AKAP7, TMEM164, GPATCH2, LTBP3, TIRAP, TAOK3, DHDH, CEACAM19, RHNO1, TNPO3, SALL4, AR, C3orf18, ELAVL3, CAPN13, SYT4, LYPD1, KCNJ12, IDNK, TXN2,
LRRC45, DBNDD1, SPOCD1, ACSL6, LETM2, ECEL1, HSD17B1, PEA15, IFI35, CRYGD, COL6A6, RFX8, SV2C, RSPO2, STYK1, ADPGK, HNRNPA1L2, KIF16B, KDM3B, ATP5ME, CBFB, YTHDF1, MAGEA4, TPH2, MAP1S,
IPMK, TDRD5, SIMC1, XPNPEP3, PYGO1, BMP2K, KDSR, BBIP1, COQ3, AFTPH, CPA6, HNRNPUL2, TES, ZDHHC16, AGPAT1, YBEY, MRFAP1L2
